# Hijacking Machinery Oncogenes Leukaemia GSE90715 3

Organism: Homo sapiens
Source: Enrichr library RNAseq Automatic GEO Signatures Human
Set type: genes differentially expressed between conditions of a GEO RNA-seq study

Up-regulated or higher (250):
ABCG1, ABLIM1, ACAD8, ACTN1, ADCYAP1, ADM, AFF2, AK4, ALDH1A2, ALDOC, ANKIB1, ANKRD37, ANKZF1, ARG2, ARK2C, ARL4C, ARL5B, ARLN, ATG9A, ATP6V0E1, B2M, BACH2, BEND5, BHLHE40, BIRC3,
BNIP3, BNIP3L, BNIP3P1, BRD1, BRWD3, BTBD3, BTG1, C21orf91, CA8, CCDC107, CCDC88C, CCSAP, CD27, CD6, CD69, CD93, CDKN1B, CEBPE, CHMP1B, CLK1, CLK3, COTL1, DDAH2, DDIT4, DDX3Y,
DEGS1, DICER1, EFNA3, EGLN1, EGLN3, EGR1, EID1, ENO1, ENO2, ENTPD4, EPAS1, EPHA3, ETFB, EVI2A, FAM110C, FAM162A, FEM1C, FHIP2A, FOXB1, FZD3, GBE1, GBP3, GNA15, GPI, GPR146,
GPR174, GYS1, HBP1, HDAC7, HILPDA, HIPK3, HK1, HK2, HLA-A, HLA-B, HLA-C, HLA-E, IFNAR2, IGFBP2, IL16, IL2RG, IL32, INSIG2, IPMK, ITM2A, JAM3, KDM3A, KDM4B, KDM5B, KDM7A,
KLF10, KLHDC10, KLHL24, KLHL28, KRT1, KSR2, LAT, LDHA, LGALS9, LGMN, LIMA1, LMBR1L, LNPK, LPP, LSP1, MACF1, MANBA, MBD5, MGAT1, MIMS1, MKNK2, MLLT3, MMD, MOB3A, MORF4L1,
N4BP2L1, NAMPT, NARF, NDRG1, NMT2, NRN1, NUP58, OTUD4, P4HA1, PBXIP1, PCGF3, PCMTD1, PDK1, PEX13, PFKFB3, PFKFB4, PFKP, PGAM1, PGK1, PGM2L1, PKM, PLAC8, PLEKHA8, PLEKHF1, PLXNB1,
PNRC1, POFUT4, POLG, PPARA, PPFIA4, PPP1R3B, PRCP, PROSER2, PSD4, PTEN, PTGER4, PTTG1IP, PXYLP1, RAB20, RAB8B, RAC2, RALGDS, RCOR2, REEP3, RFX3, RHOH, RIC1, RLF, RNF139, RNF19A,
RNF4, RNMT, RORA, RORB, RRAGD, RSBN1, RUNDC1, S100A10, SAMD8, SAMTOR, SBK1, SCAMP1, SDCBP, SDK2, SESN3, SFMBT2, SIGLEC6, SIT1, SLA, SLC16A3, SLC29A4, SLC2A1, SLC2A3, SLC4A7, SNAPC3,
SPRY1, ST3GAL1, ST8SIA4, STAT5A, STC1, STK17A, STX6, SUN2, TBC1D2B, TBC1D4, TENT5C, TET1, THEMIS, TMED7, TMEM101, TMEM123, TMEM245, TMEM263, TNFAIP3, TNS3, TOX, TOX2, TPI1, TRAC, TRAV8-4,
TRIM22, TSPAN7, UBE2W, UBR5, UBTD2, UPRT, USP3, VGLL4, VKORC1, WDR26, WDR45B, WSB1, WSB2, YEATS2, YES1, ZFAND6, ZFP36L2, ZMAT3, ZNF160, ZNF175, ZNF217, ZNF292, ZNF616, ZNF680, ZSCAN25

Down-regulated or lower (250):
AARD, AARS1, AASDHPPT, AC129492.1, AC240274.1, ACAT2, ACLY, ACTL6A, AFDN, AIMP2, ALG8, ASF1B, ASNS, ASS1, ATF5, ATP13A3, BBX, BCAT1, BEND6, BLOC1S1, BRCA1, BRCA2, BRI3BP, C9orf78, CABLES2,
CALM1, CALU, CBS, CBX1, CCDC117, CCDC167, CCT6A, CD1A, CD1B, CD3G, CD55, CDC45, CDC6, CEBPB, CENPI, CENPS, CENPU, CHAC1, CLSPN, COX18, CSE1L, CTSG, CUL2, CYP4V2, CZIB,
DDIT3, DDX21, DDX56, DENND10, DHCR24, DHCR7, DHFR, DNAJC19, DNAJC3, DNAJC9, DPY19L3, DYNC2I2, DYNLL1, E2F8, EBNA1BP2, EEF1E1, EIF2S1, EIF3A, EIF5, ELAC2, ENDOD1, ENOX2, ERCC6L, ERI3, ESCO2,
ESPL1, FADS2, FAM111A, FAM111B, FASN, FDPS, FEM1A, FKBP5, FLVCR1, GALNT12, GEMIN2, GFPT1, GNPTAB, GPBP1L1, GTF3C2, H2AC4, H3C1, H3C12, H4C15, H4C9, HAUS8, HDHD2, HINT2, HLCS, HMGCS1,
HMOX2, HSD17B7, HSF1, HSPH1, ID3, IL7R, IMPDH1, ISOC1, ITGB1, ITGB1BP1, JAKMIP1, JAKMIP2, JDP2, KHSRP, LBHD1, LCP1, LETM1, LINC03040, LRRC59, LSM4, LSS, LYAR, LZTFL1, MANF, MAP1LC3B,
MAT2A, MCM8, MCUR1, MDM2, ME2, MFAP4, MLX, MMAB, MPV17L2, MRM2, MRPL46, MRPL47, MRPS27, MRS2, MTFMT, MTHFD2, MTIF2, MVD, MVK, MZB1, NCOA5, NDC1, NF2, NSDHL, NUDT21,
OGFOD1, P2RX7, PACSIN2, PAFAH1B2, PAG1, PARP2, PCK2, PCYT2, PDE6B, PFAS, PLEK, PM20D2, PNPO, POLA2, POLR3B, PPIF, PPP5C, PPT1, PREPL, PRR13, PSAT1, PSMD3, PTPN3, PXN, RAB35,
RAB37, RAP1GAP2, RBBP9, RETREG1, RFLNB, RGPD1, RGPD2, RHOU, RNF6, RPF2, RPS6KA1, RRN3, S1PR3, SAAL1, SCRN1, SDAD1, SEC23B, SELENOI, SFPQ, SFXN2, SH3TC1, SHQ1, SIRAL1, SLC25A30, SLC27A4,
SLC35B1, SLC39A14, SLC39A6, SLC3A2, SLC48A1, SLC7A11, SLC7A5, SMC1A, SMC1B, SMIM19, SNAP23, SNN, SPIN1, SPNS3, SPRING1, SQLE, SRPK1, STK40, SUCLG2, SUDS3, SVIP, SWAP70, TACC1, TDRKH, TGS1,
TICRR, TIPIN, TM7SF2, TMEM14A, TMEM165, TMEM231, TMEM97, TMX4, TREML2, TRIB3, TRMT2B, TTF2, TUBB2A, TWF2, TXNL4A, UBAC1, UNC119B, USP22, WARS1, WASHC5, XBP1, XPC, XPOT, ZMPSTE24, ZNF468

Study: GSE90715
